Organism: Homo sapiens
Source: Enrichr library LINCS L1000 Chem Pert
Set type: genes differentially expressed after treatment with a drug or compound
Resource: https://clue.io/

Up-regulated or higher (127):
- CDK10 (cyclin dependent kinase 10)
- CHERP (calcium homeostasis endoplasmic reticulum protein)
- FRS2 (fibroblast growth factor receptor substrate 2)
- CDK13 (cyclin dependent kinase 13)
- GHR (growth hormone receptor)
- DSTNP2 (DSTN pseudogene 2)
- STUM (stum, mechanosensory transduction mediator homolog)
- ACKR4 (atypical chemokine receptor 4)
- AP3D1 (adaptor related protein complex 3 subunit delta 1)
- EMG1 (EMG1 N1-specific pseudouridine methyltransferase)
- ANGEL2 (angel homolog 2)
- LSM14A (LSM14A mRNA processing body assembly factor)
- GOLGA1 (golgin A1)
- COPS7B (COP9 signalosome subunit 7B)
- COL6A3 (collagen type VI alpha 3 chain)
- MELK (maternal embryonic leucine zipper kinase)
- FAM182B (family with sequence similarity 182 member B)
- ALAS1 (5'-aminolevulinate synthase 1)
- HTR5A (5-hydroxytryptamine receptor 5A)
- ASL (argininosuccinate lyase)
- ZNF862 (zinc finger protein 862)
- GUCY1B2 (guanylate cyclase 1 soluble subunit beta 2 (pseudogene))
- ASIP (agouti signaling protein)
- HLA-F-AS1 (HLA-F antisense RNA 1)
- BBX (BBX high mobility group box domain containing)
- BEST2 (bestrophin 2)
- CHRD (chordin)
- NOTCH1 (notch receptor 1)
- PGM1 (phosphoglucomutase 1)
- CD164 (CD164 molecule)
- ARG2 (arginase 2)
- AOC3 (amine oxidase copper containing 3)
- ATP6AP2 (ATPase H+ transporting accessory protein 2)
- HAVCR1 (hepatitis A virus cellular receptor 1)
- CCNA2 (cyclin A2)
- ECEL1 (endothelin converting enzyme like 1)
- CCND2 (cyclin D2)
- DNMT3L (DNA methyltransferase 3 like)
- ATP6V0A2 (ATPase H+ transporting V0 subunit a2)
- COL1A1 (collagen type I alpha 1 chain)
- ELK1 (ETS transcription factor ELK1)
- GSC2 (goosecoid homeobox 2)
- MEIS3P1 (Meis homeobox 3 pseudogene 1)
- GPD2 (glycerol-3-phosphate dehydrogenase 2)
- BRCA2 (BRCA2 DNA repair associated)
- TAF1A (TATA-box binding protein associated factor, RNA polymerase I subunit A)
- DST (dystonin)
- IFT122 (intraflagellar transport 122)
- MAP2K2 (mitogen-activated protein kinase kinase 2)
- RNH1 (ribonuclease/angiogenin inhibitor 1)
- IGHM (immunoglobulin heavy constant mu)
- XK (X-linked Kx blood group antigen, Kell and VPS13A binding protein)
- DAPK1 (death associated protein kinase 1)
- PROS1 (protein S)
- FBXO24 (F-box protein 24)
- PAGR1 (PAXIP1 associated glutamate rich protein 1)
- CA12 (carbonic anhydrase 12)
- CRH (corticotropin releasing hormone)
- LST1 (leukocyte specific transcript 1)
- CDKN2A (cyclin dependent kinase inhibitor 2A)
- AP1S1 (adaptor related protein complex 1 subunit sigma 1)
- REX1BD (required for excision 1-B domain containing)
- TEDC2 (tubulin epsilon and delta complex 2)
- APBB2 (amyloid beta precursor protein binding family B member 2)
- GADD45A (growth arrest and DNA damage inducible alpha)
- HLA-DRA (major histocompatibility complex, class II, DR alpha)
- ELP4 (elongator acetyltransferase complex subunit 4)
- APOE (apolipoprotein E)
- ZNF91 (zinc finger protein 91)
- BHMT2 (betaine--homocysteine S-methyltransferase 2)
- BCL7C (BAF chromatin remodeling complex subunit BCL7C)
- MYNN (myoneurin)
- CASQ2 (calsequestrin 2)
- LMO4 (LIM domain only 4)
- GTF2E2 (general transcription factor IIE subunit 2)
- HMOX2 (heme oxygenase 2)
- FOSL2 (FOS like 2, AP-1 transcription factor subunit)
- PPP1R3D (protein phosphatase 1 regulatory subunit 3D)
- ANKRA2 (ankyrin repeat family A member 2)
- IL6ST (interleukin 6 cytokine family signal transducer)
- HIGD1B (HIG1 hypoxia inducible domain family member 1B)
- COPZ2 (coat protein complex I subunit zeta 2)
- CCNA1 (cyclin A1)
- ACOX1 (acyl-CoA oxidase 1)
- H2AX (H2A.X variant histone)
- EPS8L1 (EPS8 signaling adaptor L1)
- VCAM1 (vascular cell adhesion molecule 1)
- DCAF11 (DDB1 and CUL4 associated factor 11)
- TRIM2 (tripartite motif containing 2)
- FZD9 (frizzled class receptor 9)
- RIPOR1 (RHO family interacting cell polarization regulator 1)
- ACAT2 (acetyl-CoA acetyltransferase 2)
- CYP2E1 (cytochrome P450 family 2 subfamily E member 1)
- APLNR (apelin receptor)
- ARHGAP28 (Rho GTPase activating protein 28)
- NBR1 (NBR1 autophagy cargo receptor)
- NCR3 (natural cytotoxicity triggering receptor 3)
- AKR1C2 (aldo-keto reductase family 1 member C2)
- PMPCA (peptidase, mitochondrial processing subunit alpha)
- RAB3GAP2 (RAB3 GTPase activating non-catalytic protein subunit 2)
- CCKBR (cholecystokinin B receptor)
- ITGA2 (integrin subunit alpha 2)
- HES1 (hes family bHLH transcription factor 1)
- C1QA (complement C1q A chain)
- GPER1 (G protein-coupled estrogen receptor 1)
- ENPP1 (ectonucleotide pyrophosphatase/phosphodiesterase 1)
- ETV2 (ETS variant transcription factor 2)
- EI24 (EI24 autophagy associated transmembrane protein)
- PNOC (prepronociceptin)
- ZNF586 (zinc finger protein 586)
- TAF7L (TATA-box binding protein associated factor 7 like)
- NSG2 (neuronal vesicle trafficking associated 2)
- AGPAT1 (1-acylglycerol-3-phosphate O-acyltransferase 1)
- BCL6 (BCL6 transcription repressor)
- HSPH1 (heat shock protein family H (Hsp110) member 1)
- MXI1 (MAX interactor 1, dimerization protein)
- KIRREL1 (kirre like nephrin family adhesion molecule 1)
- MTMR7 (myotubularin related protein 7)
- CCT6A (chaperonin containing TCP1 subunit 6A)
- CFH (complement factor H)
- ST3GAL6 (ST3 beta-galactoside alpha-2,3-sialyltransferase 6)
- APMAP (adipocyte plasma membrane associated protein)
- TAF9B (TATA-box binding protein associated factor 9b)
- CLDN18 (claudin 18)
- GUCY1B1 (guanylate cyclase 1 soluble subunit beta 1)
- ITGB3 (integrin subunit beta 3)
- BCL7B (BAF chromatin remodeling complex subunit BCL7B)

Down-regulated or lower (192):
AASDHPPT, ACTB, ACTR5, ADAMTS7, ADAMTS9, ADD3, ADGRE3, AIMP2, AKR1C1, AKT3, AKTIP, ALX3, AMD1, AMH, ANKRD12, ANKRD2, AP1M2, APAF1, APPBP2, ARHGAP32, ARHGAP33, ARHGDIB, ARHGEF40, ARID4B, ARMC8,
ASB1, ASGR1, ASGR2, ASIC2, ATP2A3, ATP5MJ, ATP6V1A, ATP6V1D, ATP9A, B3GALT1, BAD, BBIP1, BCL2L10, BCLAF1, BIN1, BTN3A1, C2CD2, CACNA1I, CALHM2, CALM1, CALML3, CALU, CAMK2G, CAPN1, CAPNS1,
CASK, CCDC15, CCDC81, CCL18, CCL5, CD47, CDC16, CDC42EP3, CDH18, CDHR1, CDKL5, CDV3, CES3, CFAP68, CGREF1, CHD7, CHIC2, CHL1, CHRNA4, CISD1, CLDN9, CLEC7A, CLN3, CLOCK, CNOT7,
CNPY2, COA1, COL10A1, COL16A1, COL4A6, COL5A1, CRYBB1, CTRL, CTSB, CYTH1, DAXX, DBN1, DCAKD, DDX43, DEGS1, DFFB, DHRS2, DLX4, DNAJC6, DSCC1, DUSP3, DUSP4, EED, EHMT1, EIF2AK1,
EIF5A, ELAC1, ELMO1, EPRS1, ERAP1, ERLIN1, ETF1, F3, FAM120A, FAM131B, FERMT2, FGF18, FGFR2, FOLH1, FPGT, FRAT2, FUBP1, FXYD3, GAD2, GATA1, GATA3, GFI1B, GHITM, GMIP, GOLGA7,
GORASP2, GPAA1, GPATCH3, GPR25, GTF2A1, GUCY1A2, H2AC8, HBB, HHEX, HK2, HLA-DMA, HROB, IARS2, IDH2, JMJD6, KDELR2, KIF14, LINC00574, LINC01565, LSR, METRN, MTCL1, NENF, NIPSNAP1, OXCT1,
PCLAF, PCM1, PHKB, PIGB, POLD4, PPIL2, PPP1R13B, PRDX6, PSMC6, PSME2, PTPRC, PUF60, PUS7L, QTMAN, RFC2, RFX5, RPN1, RRN3, SATB1, SGF29, SH3BP5, SHB, SMNDC1, SPTAN1, STAT5B,
TAFAZZIN, TCERG1, TIMM17B, TRAM2, TSPAN3, TSSK2, TUBB6, UBE2L6, VPS72, XBP1, ZC2HC1C, ZDHHC6, ZRSR2, ZSCAN12, ZSCAN16, ZYX, ZZEF1

Set: CPC004 HCC515 24H-trichostatin a-10.0
